Organism: Homo sapiens
Source: CM4AI KOLF21J CRISPRi Gene Perturbation Atlas, Harmonizome

Up-regulated genes (268):
SPACA5, EPCAM, GNG5B, LANCL3, DND1, MC5R, C9orf50, EPB41L1, KCNK15, UCN3, PSMB5, DAO, BRI3, DES, KRT15, PCDHB4, CCDC122, KLHDC2, RPL7A, CLU, IGFL2, LY96, SLA2, LRRC32, AEBP2,
SPATA1, ATF7, ADGRF5, TXNL1, RPS10, GJB3, RPL36A, GPAT3, MYO1G, CFAP97D2, SLC6A19, TMIGD3, ROPN1L, IGSF9, RPS25, RPL34, PTGER2, CD300LF, OR5P3, TBC1D28, EPM2AIP1, FZD6, RPL11, GPR150, CARD18,
ADGRG1, NPHP4, CEP78, PNPLA1, ZNF467, LST1, HMX3, AASDH, PLAAT2, FKBP1C, VEGFD, ZNF575, FGF14, KLHDC1, OR52E5, FOXD1, FABP12, CLDN14, SLC4A1, PRDX5, CLYBL, NACA, PAX2, CHRM4, RSPO1,
TSEN15, UBE2U, TM4SF20, TBC1D5, RPL41, PAGE4, HOMER3, GBP4, ACP4, PCDH20, RNF222, PRKG1, SHD, OR56B1, DCK, VCX3A, OOSP3, GHRH, KLHL35, NXT2, CXCL13, THSD8, ATPAF1, TMC3, LMO4,
TMEM235, MS4A12, RPS21, PIK3CA, PKHD1L1, ST6GALNAC3, RPL13, RBM20, RPL12, RPS8, TMEM170A, SERPINB10, PHACTR3, RPL23, KCNA6, BMP8B, ADAMTS6, TFAP2A, QPRT, EIF4E, MEPE, CLTA, NPAS4, TMEM86A, LY6K,
AIRE, BMX, MEIS1, EPO, RNF7, OR14A2, SHC4, TXK, MT1E, RPS17, MEF2D, RPL3, OPTC, CD80, OR10AG1, SLC11A1, PHOSPHO1, GAD2, SLC22A13, APOE, DPY19L2, OR52N2, ACTMAP, RWDD4, RPS12,
KCND3, RPS14, CTSS, PODN, SPEGNB, EDA2R, TMEM176B, SPEM1, CLDN16, TBC1D32, SF3B6, FAM171B, GPR156, RASA2, CHTF8, STRN4, RPL37A, STMN1, GPR83, CTSE, PADI6, SOX5, ANKS4B, RPL18A, PDE1B,
ZBED6, AKIRIN2, MYOM3, CIRBP, CRABP1, ZNF835, EIF2S3B, KASH5, CRTAP, RPS19, B3GALT2, DSPP, CHRD, THTPA, ERVV-1, ACTR3C, CCDC177, POTEI, CX3CL1, ANKIB1, RPL36, RPS18, PSAT1, PRRT4, CMTM2,
GNAT3, SCRN1, CLEC4D, MAL2, TEX35, RRP8, TMC2, NAA20, H2BK1, HDDC3, H1-6, DUSP18, RPS15, TNFRSF1A, MYH4, UBE3D, CMTM5, PPP1R8, NDUFB4, CHCHD7, TBX21, CYP26B1, RPS5, TBX1, RPS2,
SHANK1, RXFP4, PDK4, PPP1R14C, PDGFB, SCOC, PIK3CB, ZNF541, LINC02798, ATP5F1C, SLC52A1, PDE6B, UCHL1, PTAFR, SYNE3, CFAP276, NR4A3, DDX4, SGPP2, ADRA2A, SIGLEC15, PRG4, ATP8B1, MAP3K19, MCTS1,
SLC25A6, F2, TFEC, EEF1A1, PCDHGC4, TAS2R31, GOLGA6L10, TRIM31, H6PD, GPRC5D, LPO, ITGA2, APOC2, SULT2A1, XKR3, SPINK6, CLDN34, THAP1

Silenced gene: MRPL58
